Silenced gene: DDX54
Species: Homo sapiens
Database: CM4AI KOLF21J CRISPRi Gene Perturbation Atlas, Harmonizome

Up-regulated genes (333):
MYBL2, RENBP, CSNK1E, MCF2, CD70, C1QTNF3, BEST2, LCN2, WDR4, ARHGEF35, OTUD1, MRPL23, SLC25A10, EMILIN2, DBX2, UNC5C, CASP7, EFCAB3, ZMYND8, LIME1, CFAP70, ADARB2, KCNJ12, AGT, IRAG1,
ATP5MF, KCTD17, OOSP3, KLHL26, ZNF777, CALR3, GASK1A, RASGEF1A, C1orf74, GAS1, OR3A2, SRRM5, MX1, THSD1, CASP10, MYO15B, SERPINE3, TTC12, CRACR2A, ILDR2, FHIP1B, TMEM25, NAP1L2, ATXN1, XTBD1,
NANOGP8, OPTC, ZNF473, RPGRIP1, SLC7A10, FSD2, TAP2, CDHR1, NRIP3, COPG2, SNX32, CALHM6, PCDHGA10, SLC9A5, FANCD2OS, ZNF599, CCDC12, GPRC5C, ATP10A, H2BC21, KCNK1, SNX33, BMP8B, SLC35D3, H2AC21,
DNAAF5, PDGFRA, TOR4A, GPR87, C1orf105, ZFP2, ZNF512B, GARIN2, BTNL9, TNFRSF1B, ARHGEF6, ATF5, GUCY1B1, PLEKHG4, TMIGD3, MYOCOS, FOXP2, INPP5J, C19orf67, CELSR3, ZNF396, NACAD, NINJ2, KLHDC1, FAM43A,
IPO13, ZNF418, STAB2, LAMB2, CNTN2, CRB2, SIX5, RASGRP1, PTPRB, CTSH, TTC34, NPB, ZNF527, CANT1, FRMD3, MMAB, ZNF598, TERB1, IL20RB, PIGM, DNAJA3, ZNF502, PRSS22, MAOB, VPS37D,
CLBA1, DDIT4L, RNF32, HLA-DMB, SULT2B1, ZACN, HSD17B1, ERMAP, CCDC191, DUSP1, GUCA1B, TTC9, C9orf153, AJUBA, STAC3, ATP6V1G2, MB21D2, TMEM184A, HEYL, VPS18, LRRC45, ADGRD2, PROB1, METTL18, MMP14,
ARG1, INPP4B, MDGA2, ZBTB9, CAPN10, ITPRID2, SLCO2A1, H3-3A, SULT4A1, CAT, CNOT4, VSTM2B, AHSP, DRC4, FMO5, GP6, OAF, TRPV4, C19orf84, SCUBE1, AQP5, TXK, LBP, DYNLT2, KMO,
LASP1NB, ADAMTS4, TRIM72, BHLHE41, CBX3, CUBN, MYL5, LOXHD1, MAT2A, CCDC154, LRRC34, HLA-DQB1, PSTPIP2, RBP5, KLK13, MZF1, MED18, PLAGL1, DFFB, ABCG4, CLDN11, CNGA1, AGAP5, FABP7, UPK3BL2,
PIK3R5, STARD5, NXPH3, CUX1, PRND, CTRC, COL4A4, RADIL, ZNF461, RABL2A, GPR141, CIMAP1A, CYB5R1, THAP8, LOC124904542, PGAP2, NPIPB11, IL17RC, PNMT, HFE, SLC2A14, CXCL17, PTCH2, ZFPM2, FLT3,
MCOLN3, ABCB4, MICAL2, KBTBD7, CBX4, PHYHD1, NR4A3, IKZF1, ADCK5, TLCD5, NKPD1, PDE4C, KCTD19, CCDC78, ESS2, RIMKLA, TGFA, ZYG11A, KCNK10, JUN, PDE11A, OSBPL6, PLCXD2, TMEM204, AMPD3,
RLN2, CTXND1, PILRB, KCNV1, TNFRSF25, CDH23, KLK4, CASS4, NDST3, CAB39L, DYDC2, TYMP, HSPB2, HVCN1, CFAP418, SARDH, SNAP25, BCO2, IQSEC3, ZNF723, PRRT1, CHRNB4, IRX4, CHST15, ZSCAN20,
STOX2, SLC25A29, TRMT61A, TMED1, PPP1R14C, NUTM2F, NAGS, SPDYE18, SEMA3C, GPNMB, PARM1, B3GNT4, MIEF1, GLRA1, CLN5, NME6, INSC, APBA1, MATK, ZFP69B, LRP10, SLIT1, MB, RALGAPA1, MYOM3,
ZNF578, TRAF1, IRF2BP1, POU4F3, GPHA2, MPRIP, INSL6, OSMR, BBS10, SMPDL3A, CXCL14, ZNF568, EPB41L4A, NLRP2, C7, SLC2A2, HHLA1, RSPH9, DCST1, C2orf76, FSIP2, RELN, REEP6, ZNF665, MAP7,
HRK, GPR3, ZSWIM3, DNAH5, GABRR1, SHLD3, CHGA, CD14
